# CRCGN016_MCF10A.WT.HP_24H:P07

Organism: Homo sapiens
Source: Harmonizome dataset Carcinogenome Chemical Perturbation Carcinogenicity Signatures
Set type: small molecule perturbation
Association: gene-small molecule perturbation associations by differential expression of gene following small molecule perturbation
Measurement: gene expression by L1000 assay

o-toluidine.hcl 99.26 um perturbation at 24 h in MCF10A.WT.HP (Carcinogenome)

Increased expression (14):
AGL, FCHO1, WASF3, FGFR4, STK10, SLC37A4, CARMIL1, COMP, CASP7, TBPL1, EIF1AY, TPD52L2, BHMT2, KDM5D

Decreased expression (9):
BASP1, KIF20A, NGRN, HSPA8, G3BP1, SCYL3, SMC1A, KDM5C, MLEC
